# CPC012 PC3 24H-spb02303-10.0

Organism: Homo sapiens
Source: Enrichr library LINCS L1000 Chem Pert
Set type: genes differentially expressed after treatment with a drug or compound
Resource: https://clue.io/

Up-regulated or higher (99):
- AASS (aminoadipate-semialdehyde synthase)
- ABCA4 (ATP binding cassette subfamily A member 4)
- ABI2 (abl interactor 2)
- ABI3BP (ABI family member 3 binding protein)
- ACSF2 (acyl-CoA synthetase family member 2)
- ACTG1 (actin gamma 1)
- ADCYAP1 (adenylate cyclase activating polypeptide 1)
- ADH5 (alcohol dehydrogenase 5 (class III), chi polypeptide)
- AK2 (adenylate kinase 2)
- AKT1 (AKT serine/threonine kinase 1)
- AP2S1 (adaptor related protein complex 2 subunit sigma 1)
- APEH (acylaminoacyl-peptide hydrolase)
- APMAP (adipocyte plasma membrane associated protein)
- APOE (apolipoprotein E)
- ARHGAP19 (Rho GTPase activating protein 19)
- ARHGAP22 (Rho GTPase activating protein 22)
- ARHGEF15 (Rho guanine nucleotide exchange factor 15)
- ASB4 (ankyrin repeat and SOCS box containing 4)
- ASCL1 (achaete-scute family bHLH transcription factor 1)
- ASIC2 (acid sensing ion channel subunit 2)
- ASMTL (acetylserotonin O-methyltransferase like)
- ASRGL1 (asparaginase and isoaspartyl peptidase 1)
- ATP5F1D (ATP synthase F1 subunit delta)
- BIRC2 (baculoviral IAP repeat containing 2)
- BTBD3 (BTB domain containing 3)
- C11orf71 (chromosome 11 open reading frame 71)
- C2CD5 (C2 calcium dependent domain containing 5)
- CACNA1D (calcium voltage-gated channel subunit alpha1 D)
- CAV1 (caveolin 1)
- CAV2 (caveolin 2)
- CBLL1 (Cbl proto-oncogene like 1)
- CCDC144A (coiled-coil domain containing 144A)
- CCL17 (C-C motif chemokine ligand 17)
- CCR9 (C-C motif chemokine receptor 9)
- CD53 (CD53 molecule)
- CDC14B (cell division cycle 14B)
- CDC25B (cell division cycle 25B)
- CDH3 (cadherin 3)
- CDKN2D (cyclin dependent kinase inhibitor 2D)
- CEP72 (centrosomal protein 72)
- CEP76 (centrosomal protein 76)
- CERS4 (ceramide synthase 4)
- CFH (complement factor H)
- CILP (cartilage intermediate layer protein)
- CLIP1 (CAP-Gly domain containing linker protein 1)
- CLN5 (CLN5 lysosomal BMP synthase)
- CMAS (cytidine monophosphate N-acetylneuraminic acid synthetase)
- COPZ2 (coat protein complex I subunit zeta 2)
- CPD (carboxypeptidase D)
- DCAF11 (DDB1 and CUL4 associated factor 11)
- DSG2 (desmoglein 2)
- DYNC1LI2 (dynein cytoplasmic 1 light intermediate chain 2)
- DYRK2 (dual specificity tyrosine phosphorylation regulated kinase 2)
- ENPP1 (ectonucleotide pyrophosphatase/phosphodiesterase 1)
- ERVMER34-1 (endogenous retrovirus group MER34 member 1, envelope)
- ESR1 (estrogen receptor 1)
- FBLN1 (fibulin 1)
- FBXL12 (F-box and leucine rich repeat protein 12)
- FLJ42627 (uncharacterized LOC645644)
- FOXC2 (forkhead box C2)
- GOLGA1 (golgin A1)
- GRK6 (G protein-coupled receptor kinase 6)
- GRN (granulin precursor)
- GTF2H3 (general transcription factor IIH subunit 3)
- HLA-DRA (major histocompatibility complex, class II, DR alpha)
- HLF (HLF transcription factor, PAR bZIP family member)
- HLTF (helicase like transcription factor)
- IFNW1 (interferon omega 1)
- JPT2 (Jupiter microtubule associated homolog 2)
- JUN (Jun proto-oncogene, AP-1 transcription factor subunit)
- KCNMA1 (potassium calcium-activated channel subfamily M alpha 1)
- KIF5C (kinesin family member 5C)
- MPIG6B (megakaryocyte and platelet inhibitory receptor G6b)
- MSX1 (msh homeobox 1)
- NAXD (NAD(P)HX dehydratase)
- NFATC3 (nuclear factor of activated T cells 3)
- NKAPD1 (NKAP domain containing 1)
- NPHP4 (nephrocystin 4)
- NR4A1 (nuclear receptor subfamily 4 group A member 1)
- OAT (ornithine aminotransferase)
- PAX4 (paired box 4)
- PLCE1 (phospholipase C epsilon 1)
- PLEKHH3 (pleckstrin homology, MyTH4 and FERM domain containing H3)
- PLPBP (pyridoxal phosphate binding protein)
- PLS1 (plastin 1)
- PNLIPRP2 (pancreatic lipase related protein 2 (gene/pseudogene))
- PPP1R7 (protein phosphatase 1 regulatory subunit 7)
- PRCP (prolylcarboxypeptidase)
- RAP1GAP (RAP1 GTPase activating protein)
- RBM15B (RNA binding motif protein 15B)
- RETREG2 (reticulophagy regulator family member 2)
- SNCA (synuclein alpha)
- TMEM230 (transmembrane protein 230)
- UBQLN2 (ubiquilin 2)
- VAV3 (vav guanine nucleotide exchange factor 3)
- VWA7 (von Willebrand factor A domain containing 7)
- WASHC3 (WASH complex subunit 3)
- WWC2 (WW and C2 domain containing 2)
- ZNF329 (zinc finger protein 329)

Down-regulated or lower (31):
- CENPC (centromere protein C)
- FAM120A (family with sequence similarity 120 member A)
- SNTB2 (syntrophin beta 2)
- DPP6 (dipeptidyl peptidase like 6)
- MELK (maternal embryonic leucine zipper kinase)
- ABHD2 (abhydrolase domain containing 2, acylglycerol lipase)
- CTTN (cortactin)
- OXCT1 (3-oxoacid CoA-transferase 1)
- TFDP1 (transcription factor Dp-1)
- DDX3X (DEAD-box helicase 3 X-linked)
- TRIB1 (tribbles pseudokinase 1)
- CD86 (CD86 molecule)
- GABBR1 (gamma-aminobutyric acid type B receptor subunit 1)
- TARBP1 (tRNA guanosine 2 -O-methyltransferase TARBP1)
- TMEM242 (transmembrane protein 242)
- HSP90AB1 (heat shock protein 90 alpha family class B member 1)
- HLA-DRA (major histocompatibility complex, class II, DR alpha)
- AMBN (ameloblastin)
- MRPL19 (mitochondrial ribosomal protein L19)
- GIPC1 (GIPC PDZ domain containing family member 1)
- SESN1 (sestrin 1)
- DICER1 (dicer 1, ribonuclease III)
- EML3 (EMAP like 3)
- CRISP3 (cysteine rich secretory protein 3)
- LPGAT1 (lysophosphatidylglycerol acyltransferase 1)
- RXYLT1 (ribitol xylosyltransferase 1)
- EPRS1 (glutamyl-prolyl-tRNA synthetase 1)
- RECK (reversion inducing cysteine rich protein with kazal motifs)
- ALDOA (aldolase, fructose-bisphosphate A)
- EP300 (EP300 lysine acetyltransferase)
- MAPKAPK2 (MAPK activated protein kinase 2)
